LJP006 HT29 24H-ZSTK-474-0.12
Homo sapiens, Enrichr library LINCS L1000 Chem Pert

Set type: genes differentially expressed after treatment with a drug or compound
Resource: https://clue.io/

Up-regulated or higher (43):
ADGRF5, ADGRG6, ARHGDIB, ARMCX2, ASS1, BEX4, BPTF, CLEC2B, CXCL14, DAPK1, DYNLT3, F2RL1, FCGBP, FLI1, GOLGA8H, HES1, HLA-E, HSPA2, IFITM1, IGKV1-5, IL1B, INAVA, ISG15, ITGA4, MAP7,
MFAP5, MGLL, PAM, PECAM1, PERP, PLEKHM1, RAB40B, RASSF2, RGS1, RPS4Y1, SEL1L3, SIRT3, SNX11, SPARC, SPINT2, TFPI2, UGT2B17, VNN1

Down-regulated or lower (22):
- BAG2 (BAG cochaperone 2)
- CCND2 (cyclin D2)
- CDC25B (cell division cycle 25B)
- CDK6 (cyclin dependent kinase 6)
- CYP1B1 (cytochrome P450 family 1 subfamily B member 1)
- DDX10 (DEAD-box helicase 10)
- EMP3 (epithelial membrane protein 3 (MAM blood group))
- HBB (hemoglobin subunit beta)
- MMP12 (matrix metallopeptidase 12)
- NR2F2 (nuclear receptor subfamily 2 group F member 2)
- PDHX (pyruvate dehydrogenase complex component X)
- PRKD3 (protein kinase D3)
- PSPH (phosphoserine phosphatase)
- RFX5 (regulatory factor X5)
- RIN2 (Ras and Rab interactor 2)
- RPIA (ribose 5-phosphate isomerase A)
- S100A9 (S100 calcium binding protein A9)
- SCML1 (Scm polycomb group protein like 1)
- TGFBI (transforming growth factor beta induced)
- TRIM2 (tripartite motif containing 2)
- VAV3 (vav guanine nucleotide exchange factor 3)
- WNT5A (Wnt family member 5A)
